11 Mutants Generated Result GSE131416 3
Homo sapiens, Enrichr library RNAseq Automatic GEO Signatures Human

Study: GSE131416
Set type: genes differentially expressed between conditions of a GEO RNA-seq study

Up-regulated or higher (250):
ABCC5, ABHD5, ACADVL, ACD, ADGRE5, ADGRG5, AHNAK, AKAP11, ALOXE3, ANGPTL4, ANTXR1, AP1S2, APLP1, ARHGAP1, ARSA, ASAP1, ASF1B, ATL3, ATP13A2, ATP1A1, ATP6V1A, ATP6V1D, ATP6V1E1, B2M, B3GLCT,
B4GALNT1, BCL6, BCL9L, BICDL2, BLZF1, BOD1L1, BRME1, C2CD2L, C6orf89, CALCOCO1, CASP7, CCDC22, CCND3, CCP110, CD2BP2, CD55, CDC42BPG, CDIPT, CDKN2B, CDKN2D, CFLAR, CHMP1B, CKB, CLIP1, CLK4,
COL1A1, COL27A1, COPS6, CORO6, CRABP2, CREBL2, CRLF1, CSNK2B, CSRP2, CSTF3, CTSB, DBF4B, DBI, DCLRE1B, DHRS1, DMPK, DNAJB2, DNASE1, DRAP1, DUSP5, E2F7, EGR3, EMC7, ENO3, EPAS1,
EPHX1, ERAP1, ERVK3-1, EXOC7, F3, FADS2, FAM161B, FAM8A1, FBXL12, FOSB, FSTL1, FURIN, GAA, GADD45B, GCC2, GCH1, GFM2, GJB3, GOLGB1, GPRC5A, GRN, GUCD1, HACD1, HECA, HERC5,
HLA-B, HLA-C, HLA-E, HOXA4, HR, HROB, HSPG2, HTR1D, HYI, ID2, IDH2, IFT27, IRF1, ITM2C, JUN, JUNB, KCNK3, KDSR, KIAA0513, KLF5, LCN10, LGI4, LMF2, LMO7, LSR,
MAFF, MAU2, MCRIP1, MDK, MEAK7, MED29, MEIS3, MFGE8, MICB, MOV10, MR1, MT-CYB, MTMR9LP, MTX1, MXD1, MYBL1, MYO15B, NAA80, NABP1, NAGS, NAT1, NEIL1, NEK8, NEMP1, NETO2,
NEU1, NEURL1B, NFKB2, NIPAL3, NKX3-1, NR4A1, NRBP2, NTN4, OASL, OLFML2A, OPTN, OS9, OTUB2, PABIR3, PCSK7, PCYOX1L, PDE6G, PGRMC1, PHLDA2, PHLDB1, PHYH, PIP4K2C, PKMYT1, PLEKHA7, PLIN2,
PLOD2, PLXNA3, PMAIP1, POLR2A, PPP1R13L, PPP3CB, PSAP, PTK2B, RASD2, RCBTB2, RELL2, RIOK3, RTL8C, S100A13, SAT1, SEPTIN8, SERINC2, SERPINE2, SGMS2, SKA2, SLC25A45, SLC27A2, SLC36A1, SLC7A8, SLFN5,
SLU7, SMCR8, SMPD1, SOS2, SPHK1, SPINT1, SSH3, ST6GALNAC2, STAMBP, STAT2, STXBP2, SUPT7L, SYT11, TAF1C, TAX1BP1, TCF7, TFCP2L1, TGFB1, TGIF2, THBS1, TINAGL1, TINF2, TK1, TMCC2, TMCO1,
TMEM245, TMEM59, TMF1, TOP3B, TPCN1, TRABD2A, TRAFD1, TRIM36, TRIM56, TSPAN3, TTC9, TTPAL, TUBA4A, UGP2, UPP1, UROD, USP11, VAMP1, WDR45, WNT3, WNT9A, YAP1, YJU2B, ZBTB17, ZER1

Down-regulated or lower (250):
AARS1, ABHD14B, AC009299.4, ACACA, ACSF3, ADAM19, AGPAT3, ALDH18A1, ANKRD52, ANXA7, ARHGAP19, ASNS, ATF4, ATP2B4, ATP5MC2, BAHCC1, BCAT2, BCL9, BLTP3A, BOP1, C17orf75, C1QBP, C8orf82, CACNA1H, CAPN15,
CAPRIN1, CARM1, CBFA2T3, CCDC57, CCNB1, CCNY, CDC20, CDPF1, CFAP263, CFD, CHLSN, CLCN5, CLPTM1L, CNOT12, CNTNAP3, CPOX, CS, CSE1L, CUTC, CYB5B, DAZAP1, DBN1, DCPS, DDX10, DHX15,
DIRAS1, DNAJB1, DOCK1, DUS1L, DVL1, EBPL, EDF1, EEF1A1, EIF2S2, EIF4A2, EIF4B, ELFN1, EPRS1, FAF1, FAM120A, FAM171A1, FAM20C, FARSB, FASN, FKBP4, FRAS1, GALNS, GARS1, GCAT, GCSH,
GNG7, GNPAT, GPRC5B, GRK6, GTPBP6, H1-10, H2AX, HDHD5, HEATR1, HEMK2, HERPUD1, HKDC1, HNRNPA1, HNRNPC, HNRNPD, HSP90AA1, HSP90AB2P, HSPA9, HSPD1, IARS1, ICE2, ID1, IFT140, ILF3, INPP5A,
INTS13, JMJD8, KAT7, KCNQ2, KITLG, KPNB1, KSR2, LARP1, LDLRAD3, MALL, MAP4, MARS1, MCRIP2, MEST, METRN, METTL26, MRFAP1, MRPL24, MRPL28, MTHFD1L, MTHFD2, NARS2, NFATC1, NIPSNAP2, NME3,
NME4, NOP53, NPDC1, NPM1, NPM3, NPRL3, NR2F1, NSMAF, ODAD2, ONECUT3, PABPC1, PABPC4, PAX2, PCBD1, PCGF3, PDCD11, PEX2, PEX5, PFAS, PFN2, PGLS, PHGDH, PHLDA1, PIGQ, PLK1,
PPA2, PRDM16, PRKAG1, PSAT1, PSMD3, PSPH, PTGES2, PTGES3, PTGFRN, PTMA, PTMAP5, PTPRG, PTPRM, PWP1, PYCR1, PYCR3, RAB26, RAB40B, RAB40C, RAC3, RCC1, RHOT1, RHOT2, RNF141, RNF216,
RNF220, RNF43, RPL10A, RPL14, RPL21, RPL22, RPL22L1, RPL3, RPL31, RPL36A, RPL3P2, RPL3P4, RPL4, RPL5, RPL7, RPL7A, RPS14, RPS16, RPS23, RPS25, RPS6, RRP1B, SAPCD2, SBF2, SCD,
SET, SF3B3, SH3PXD2B, SKI, SLC19A1, SLC7A11, SLC7A2, SND1, SNRPA, SRD5A3, SREBF1, SRP72, SRSF2, SRSF3, STARD8, STRA13, STUB1, SUMF2, SYT1, TARS2, TBC1D16, TCERG1, TCF25, TCF7L2, TGIF1,
THRAP3, TIGD5, TMED10, TMEM129, TMEM14C, TMEM177, TMEM250, TRAP1, TSEN15, TTC12, TUBE1, TUBGCP3, UBE2D4, UBE2G1, UBE3A, USP7, XPOT, YARS1, ZBTB12, ZBTB46, ZC3H3, ZFHX4, ZFPM1, ZMYM4, ZNF496
